# cyproterone

Organism: Homo sapiens
Source: DSigDB
Evidence: expression signature from Connectivity Map microarrays

Down in HL60 cells (1):
- ATXN7L3B (ataxin 7 like 3B)

Down in MCF7 cells (1):
CYP1B1

Down in PC3 cells (4):
CYP1B1, GTF2H3, LINC00273, XRCC2

Up in PC3 cells (3):
PGK1, UTP18, ENO1
